# Imidapril

Organism: Homo sapiens
Source: Enrichr library LINCS L1000 Chem Pert Consensus Sigs
Set type: genes differentially expressed after treatment with a drug or compound
Resource: https://maayanlab.cloud/sigcom-lincs/#/Download

Up-regulated or higher (239):
GNAL, CXCL12, KDM5D, CST6, EFEMP1, MEIS2, TOX, LAMP3, COMMD10, CST3, POLE2, PRR16, STRAP, RAC2, NAV3, ZNF207, KCTD12, ZFP36L1, RARRES2, AP1S2, DRG1, RBP1, RPL36, CYB5R2, CP,
CD34, TPD52L1, DCN, ARG1, C7, RPA2, MRPL42, ACO1, CEBPZ, RFC2, SELENOT, PSMB4, PSMA7, RHOB, GGH, SOX11, TFPI2, STX12, TNFSF10, IFITM1, DSG1, CYBA, SC5D, IGFBP4, KRT15,
CD40, GYG1, KCNJ8, BCAT1, TNFRSF11B, PSMD10, AK4, ADI1, FABP7, RTRAF, SLC4A4, TCF21, MPZL2, HSD11B1, PLAT, CD48, ARL1, BPGM, ERGIC2, TCN1, PFDN5, SRPX2, GEMIN2, CHEK2, COMMD8,
TXNL4B, ADGRE5, TPK1, HPRT1, GAP43, HBB, RAP1B, DIO1, KRAS, DUSP1, TMEM45A, KIF5C, KMO, ALDH1A3, PRDX6, CYP4B1, NMI, SOD3, PPP2R3C, MT1M, ACTG2, TIMP4, PEA15, SMAGP, EIF1AY,
MT1E, HSPA8, CADM1, CILP, RAB21, CDC42, EPHB2, CAVIN3, TFPI, ASPH, CDH6, CLIC3, TXNIP, MRPL39, DLK1, AUTS2, CDH19, ACTB, FOXF1, MYCL, DEPTOR, SCEL, KRT10, PGD, ALDH2,
NDFIP1, IL33, LMBRD1, TMEM47, CA2, RCN2, IPO13, IDE, SORL1, KDELR3, CHIC2, AGTR1, ODC1, CAPZB, COL15A1, PECR, ZEB1, CAPN6, GOLT1B, IFITM2, ANO10, PPIC, NMD3, VAMP5, MFAP2,
MMP10, IPO7, DCK, CHI3L1, CD9, UCHL3, BAG2, BTG3, MATN2, UGT2B28, ZNF750, GLUL, PIK3IP1, ARHGDIB, VWA1, TRIM22, MALL, ANXA1, SCG5, BACH1, TMEM267, ADH1B, CREB3L1, CCNT1, GBP1,
PTHLH, SRPRB, NUDT9, ADH5, IL1R2, GATA3, AMMECR1, TBC1D15, MLLT11, TIMM9, CDO1, BTG1, TAGLN2, IFIT1, RGCC, TSC22D1, PTPRZ1, RHOBTB3, CFH, CD59, PTGDS, LPAR1, ITIH5, GABARAPL1, IFITM3,
TXNDC9, SPRY2, HSBP1, LYN, L1TD1, SEMA3A, MRPS18A, REEP5, UGP2, STK17A, CDC37L1, PEX2, CST7, LAMA3, MCL1, SLC1A1, ESRP1, PLPPR1, MT1HL1, TACSTD2, LTF, GAL, LAMA4, HIGD1A, MRPS35,
CXCL10, F3, PPA1, DAAM1, EPHA3, DAZAP2, COPE, FGL2, ABHD5, CXCL11, MED21, KANK1, PAPSS2, CLEC2B

Down-regulated or lower (246):
TENT4A, CARMIL1, GOLGA8A, ITGAE, EPS8L2, ANK3, STXBP2, TNFRSF21, CXCL2, AFP, ZZEF1, NME3, HOOK2, UPF3A, VCL, ENOPH1, TNNI2, PLXNA1, EPHA2, KRT81, FLNA, CCL2, SRRM2, HIRA, GLS,
CCN2, CLNS1A, DKK1, RRBP1, SCRIB, SLC16A6, SLC75A1, AKAP8L, SLC39A14, MZB1, CBS, NHERF1, SLC4A2, PPP1R3C, SLC22A5, L3MBTL1, FGFR3, GSDME, SOSTDC1, GAB2, SNCA, STK25, MYO7A, FHOD3, ZMIZ1,
LIMCH1, RASA4, KDM6A, SPINT2, PCK2, OGT, TFF1, HHEX, SLC36A1, HLA-DRA, CDH11, NUP85, TIMM22, KRT8, MTMR11, MFSD12, SLC6A8, KAZN, STX1A, SMARCC2, NTS, SFRP4, ARHGEF40, XPOT, MXRA5,
ANPEP, CEBPD, CCDC92, TRIM14, PTPRM, SPINK1, PDZK1, DNAJC6, MAP4K4, CXCL3, DLG5, DLX2, SERTAD2, NCOA6, NPIPA1, IGFBP5, CTBP1, AMPH, AGR2, NDRG1, ZNF652, UBR7, BHLHE41, FDPS, FARP1,
SLC37A4, ETS1, DSP, EXT1, ABCB6, DSG2, UTP14A, TRIB3, HMG20B, EFHC1, TMEM131, EDEM1, MAGEA3, SPEN, SLC7A1, SPANXC, UBA1, TNS3, MED13, TPD52, AEBP1, FDFT1, CTTN, MAGED1, ASNS,
PEG10, MYO5C, S100P, TBC1D9, CSNK2A2, PDIA4, PIM2, NID1, PALLD, NANS, TCERG1, CDK5RAP3, ALDH1A2, REC8, ZDHHC11, NUMA1, ZSWIM8, RAI14, NRP1, PDLIM1, MMP11, DHRS11, JMJD6, SLC39A4, HMOX1,
ANKRD11, PNISR, RBCK1, LUC7L3, ZCCHC8, A2M, CDH17, UCKL1, CCN1, VEGFA, BEX1, GNAI2, CPSF1, HACD1, PLEC, MAMLD1, ZNF318, MGAT4B, STK26, PMP22, TOM1L1, ADCY9, KLHDC10, SCD, CXCL5,
PGGHG, NCOR2, PNMA1, PDK4, EFHD1, MLPH, CDIPT, BRD2, CCND1, MRPL12, TXLNA, ABCC5, PPFIA1, CXCL14, SOX9, PRKAR1A, NNMT, DACH1, SPP1, DGKZ, EFNA1, DPYSL2, VAMP1, KHDC4, DDHD2,
MICAL2, STAB1, ABCC3, INSR, APOB, INPPL1, CCL20, PCDH9, PSRC1, KRT18, NPTX2, LRRFIP1, ELP1, SOCS2, GOLGA8H, CASP10, WWC1, GNA11, ASPN, PDZK1IP1, CCNB1, POU2AF1, PRP4K, ABHD6, PIN1,
SLC6A15, ZNF91, FADD, COPG1, UBE2J1, BRD4, SLC7A5, PDPK1, SLC7A11, CPB1, SMC1A, AKR1C3, CXCL8, FUBP1, EXOC7, DGAT1, ZNF512B, CXCL1, CD99, HPGD, TAX1BP3
